Set: DBT
Species: Homo sapiens
Database: Harmonizome dataset CM4AI KOLF21J CRISPRi Gene Perturbation Atlas
Description: dihydrolipoamide branched chain transacylase E2. The branched-chain alpha-keto acid dehydrogenase complex (BCKD) is an inner-mitochondrial enzyme complex involved in the breakdown of the branched-chain amino acids isoleucine, leucine, and valine. The BCKD complex is thought to be composed of a core of 24 transacylase (E2) subunits, and associated decarboxylase (E1), dehydrogenase (E3), and regulatory subunits. This gene encodes the transacylase (E2) subunit. Mutations in this gene result in maple syrup urine disease, type 2. Alternatively spliced transcript variants have been described, but their biological validity has not been determined. [provided by RefSeq, Jul 2008] (NCBI Entrez Gene Database, 1629)
Set type: gene perturbation
Association: gene-gene perturbation associations by differential expression of gene A following perturbation of gene B
Measurement: gene expression by RNA-seq

Increased expression (274):
NOTO, SLC16A6, HSD3B7, FAM156B, LIN37, SIGLEC7, RPP30, ASB12, FNDC7, TUBB1, ADH1A, FABP5, PBOV1, ARHGAP32, SLC22A13, IFT172, USP26, LRRTM2, KLRK1, CD19, SPATA31A6, SPINK4, SLC16A11, CYP2E1, PRELP,
BTC, MGAM2, IQCJ, KCNMB1, SLC23A3, SUSD2, BMP4, RSPH1, SCAI, MYL7, FAM181B, NWD2, KIAA1755, NPB, ACRBP, MEIG1, GALP, ABRA, SLC37A2, B3GNT2, LRRC61, TRPV3, TRPV6, CYP4F12, BHLHE40,
PCDH8, C1orf141, TMEM217, LCN12, FAM229A, PHYHIPL, IDUA, SPINK13, SPINT4, MYO7B, SPMIP11, TRPC7, AHNAK2, RD3, KRT86, ADRB3, PROZ, DOK7, BCO2, MS4A5, LRRN4CL, LTF, PRG4, PNLIPRP1, PNLIPRP2,
ALX4, CIMIP2C, TNS1-AS1, SPMIP8, CCDC194, IQCN, ITPRID1, DIPK1C, VXN, SLC49A3, CCN3, ANGPTL8, AVPR1A, PABPC1L2B, VCX3B, SPAG4, TMIE, RHOXF2, OAS3, CAPN14, ACTL8, IZUMO1, RAET1L, ARHGDIG, OVGP1,
MS4A6E, HMGCLL1, SRMS, CLDN5, POLR2J2, DSG1, C7orf57, UTS2, S100G, LECT2, MIA, TLR5, NPIPB9, CXCL14, CD79A, OR2J1, MAL, DAO, PDE6C, KCNA1, GP2, ZNF541, CXCR2, GCOM1, NOX3,
FAIM2, OXSM, CYP2D6, SLC32A1, GOLGA6A, OXGR1, ERICH6, OPTC, PLA2G2A, PCDHGB1, CRHBP, CCDC152, PLA2G2C, KCNK3, KLHDC1, FBP1, NAT2, WFDC8, TMPPE, P2RX2, TTC16, C20orf144, CDRT15L2, DMRT1, TRAPPC4,
RBM24, GLB1L2, TF, ZC3H11D, COL17A1, IL11, SLC17A8, OAZ3, LYPD5, PLCD4, GPR62, HTR1E, FIBIN, CCDC27, DRD2, CRHR1, PTPN20, PTGDS, BTG4, PADI3, ADRA2A, LRRC38, PCDHAC1, SLC28A1, ANKRD2,
NAT16, DRC1, SPDYE2B, SSX3, NLRP14, LOXL4, C5orf46, DKK2, UFSP1, CEACAM21, CDCP2, PLA2G1B, SHBG, VWC2L, OR11G2, CXorf58, TBC1D28, AOC3, GPRC6A, NUTM2G, LIMS2, SLC24A5, RORC, CCDC159, MEPE,
PSORS1C1, ACAA2, DEK, CYP2C19, DKK1, NPAS4, CARNS1, GABRD, DISP1, TYW1, CYB561A3, FBXO16, FAM133B, H3C1, C11orf52, ADORA2A, FTSJ1, NECAB3, SNRPB2, APOA1, ADK, TBC1D9B, UNC5A, H3-7, ZBBX,
FPGS, PDE10A, NUFIP1, XRCC4, RBM44, TLN1, OST4, HYCC1, NPHS1, PLEKHG1, KIAA0319L, TNFAIP8, CNIH1, ZNF593, NTRK3, MTHFR, TLCD1, RPL26, CFAP298, DIS3L, TXNL1, ABHD4, CUX2, ASTN1, HMOX1,
FAM169A, MRPL49, DHX29, SAFB, ECD, ATP6V1G1, ADAMTS1, UNC5D, RNASEH2B, DNAJC10, YTHDF1, BACE2, CCDC15, CUL2, TCP1, GRIA3, RTN3, ORAI1, CPT2, NOS3, RIN3, SSBP1, PINK1, CALM2

Decreased expression (148):
ABCA12 LEFTY1 MEI1 NOL3 PRKAB1 DYDC1 PSMC3 VSTM2A LAMC1 CHADL RELL1 LHCGR LLGL1 LRRC66 MME LCP2 RAB3IL1 ECM1 C22orf23 DBT LIG4 LMF2 PRDM11 MFAP3L PCDHGB6
SBK2 EEF2 ACSBG2 GDPD5 GNE AOAH SPARCL1 SLC12A1 FMO3 DUSP9 ZNF528 SGO1 PNMA8B ANKRD53 INSYN1 C19orf85 PLCXD2 PCDHB10 TFPI MROH7 PCDH10 TTLL4 LRP2BP C1orf167 OAT
AMH TENM1 C20orf96 TRIM38 ADGRG2 MTHFSD CCDC69 TMEM35A CAMK2G VEGFA ATG4C REPS1 AP3B2 SDHD RBFOX1 PCLO ZNF57 ST6GAL1 SRSF4 TMEM51 FZD4 CPNE3 ATG12 GTF2H4 HDAC6
PAMR1 TRIP13 NIPSNAP2 KIF5C GAR1 ANTXR2 RHOQ CCDC172 VWA5B1 GOLGA6L9 CSMD1 WHAMM PAF1 MLLT3 PTPMT1 PROSER1 CCNB1 TMCC2 HTR7 AFTPH SLC37A3 HPS4 SH2D3A TAF4B ZFHX2
ZNF222 PLK4 CYP1B1 YOD1 TTLL11 KANTR SLX9 CNDP2 YLPM1 LDLR PDZD2 UBQLN2 HGH1 ASPM CCDC40 UBE2E2 CMTR2 METTL25B NDUFA11 ZNF8 SYCP2L TGFBRAP1 OGG1 SLC1A1 SPAG5
TAFA1 TRIM68 SPPL3 LYSMD3 NUP188 RNASET2 ABHD14A PDS5A TENM2 LNX1 FBXW10B SPRED2 LYRM7 RMND1 FBXO8 PCSK1N SAP130 AMBRA1 ZNF83 CRTAC1 ZNF671 SMPD2 BCL2L2
